Topotecan (hydrochloride)_hTERT-HPNE
Homo sapiens, Harmonizome dataset Tahoe Therapeutics Tahoe 100M Perturbation Atlas

Topotecan (hydrochloride) perturbation in hTERT-HPNE cell line (Tahoe Therapeutics)

Set type: drug perturbation
Association: gene-drug perturbation associations by differential expression of gene following drug perturbation
Measurement: gene expression by RNA-seq

Increased expression (100):
- STC1 (stanniocalcin 1)
- MDM2 (MDM2 proto-oncogene)
- FAM13A (family with sequence similarity 13 member A)
- TM4SF1 (transmembrane 4 L six family member 1)
- ATP13A3 (ATPase 13A3)
- HSP90B1 (heat shock protein 90 beta family member 1)
- INHBA (inhibin subunit beta A)
- ELL2 (elongation factor for RNA polymerase II 2)
- ARHGAP21 (Rho GTPase activating protein 21)
- PLOD2 (procollagen-lysine,2-oxoglutarate 5-dioxygenase 2)
- NPM1 (nucleophosmin 1)
- GOLGA4 (golgin A4)
- JARID2 (jumonji and AT-rich interaction domain containing 2)
- TRIO (trio Rho guanine nucleotide exchange factor)
- SPAG9 (sperm associated antigen 9)
- P4HA1 (prolyl 4-hydroxylase subunit alpha 1)
- OGA (O-GlcNAcase)
- HSP90AB1 (heat shock protein 90 alpha family class B member 1)
- MEIS1 (Meis homeobox 1)
- FNDC3B (fibronectin type III domain containing 3B)
- DST (dystonin)
- MYH9 (myosin heavy chain 9)
- ADM (adrenomedullin)
- SLC2A3 (solute carrier family 2 member 3)
- ERO1A (endoplasmic reticulum oxidoreductase 1 alpha)
- SETD5 (SET domain containing 5)
- FMNL2 (formin like 2)
- PLEKHA5 (pleckstrin homology domain containing A5)
- SOD2 (superoxide dismutase 2)
- DSCAM (DS cell adhesion molecule)
- ASAP1 (ArfGAP with SH3 domain, ankyrin repeat and PH domain 1)
- MXI1 (MAX interactor 1, dimerization protein)
- NGLY1 (N-glycanase 1)
- TTC3 (tetratricopeptide repeat domain 3)
- TFPI (tissue factor pathway inhibitor)
- NAMPT (nicotinamide phosphoribosyltransferase)
- UBA6 (ubiquitin like modifier activating enzyme 6)
- UBR5 (ubiquitin protein ligase E3 component n-recognin 5)
- MMP1 (matrix metallopeptidase 1)
- ETS1 (ETS proto-oncogene 1, transcription factor)
- RAB1A (RAB1A, member RAS oncogene family)
- RICTOR (RPTOR independent companion of MTOR complex 2)
- TMF1 (TATA element modulatory factor 1)
- HSPA5 (heat shock protein family A (Hsp70) member 5)
- HILPDA (hypoxia inducible lipid droplet associated)
- ITGA2 (integrin subunit alpha 2)
- TNPO1 (transportin 1)
- RNF145 (ring finger protein 145)
- ESYT2 (extended synaptotagmin 2)
- ZNF292 (zinc finger protein 292)
- REV3L (REV3 like, DNA directed polymerase zeta catalytic subunit)
- BNIP3L (BCL2 interacting protein 3 like)
- ABCA1 (ATP binding cassette subfamily A member 1)
- SRP54 (signal recognition particle 54)
- CANX (calnexin)
- BHLHE40 (basic helix-loop-helix family member e40)
- AP3B1 (adaptor related protein complex 3 subunit beta 1)
- ERRFI1 (ERBB receptor feedback inhibitor 1)
- AKAP12 (A-kinase anchoring protein 12)
- NDRG1 (N-myc downstream regulated 1)
- HELZ (helicase with zinc finger)
- ENO1 (enolase 1)
- COL4A1 (collagen type IV alpha 1 chain)
- RND3 (Rho family GTPase 3)
- KDM3A (lysine demethylase 3A)
- MMP12 (matrix metallopeptidase 12)
- NAP1L1 (nucleosome assembly protein 1 like 1)
- AFF3 (ALF transcription elongation factor 3)
- ZBTB38 (zinc finger and BTB domain containing 38)
- WSB1 (WD repeat and SOCS box containing 1)
- ANXA5 (annexin A5)
- WAC (WW domain containing adaptor with coiled-coil)
- FNIP1 (folliculin interacting protein 1)
- RAB8B (RAB8B, member RAS oncogene family)
- APOLD1 (apolipoprotein L domain containing 1)
- SPTBN1 (spectrin beta, non-erythrocytic 1)
- CLINT1 (clathrin interactor 1)
- FGFR1 (fibroblast growth factor receptor 1)
- AHNAK (AHNAK nucleoprotein)
- USP3 (ubiquitin specific peptidase 3)
- YBX3 (Y-box binding protein 3)
- FNDC3A (fibronectin type III domain containing 3A)
- LCORL (ligand dependent nuclear receptor corepressor like)
- KCNMA1 (potassium calcium-activated channel subfamily M alpha 1)
- AMPD3 (adenosine monophosphate deaminase 3)
- LMAN1 (lectin, mannose binding 1)
- ALCAM (activated leukocyte cell adhesion molecule)
- TAF1D (TATA-box binding protein associated factor, RNA polymerase I subunit D)
- LIMS1 (LIM zinc finger domain containing 1)
- DSPP (dentin sialophosphoprotein)
- NPEPPS (aminopeptidase puromycin sensitive)
- SQSTM1 (sequestosome 1)
- RASA2 (RAS p21 protein activator 2)
- PAG1 (phosphoprotein membrane anchor with glycosphingolipid microdomains 1)
- COPA (coat protein complex I subunit alpha)
- HERC4 (HECT and RLD domain containing E3 ubiquitin protein ligase 4)
- ANKIB1 (ankyrin repeat and IBR domain containing 1)
- EIF3A (eukaryotic translation initiation factor 3 subunit A)
- ELP2 (elongator acetyltransferase complex subunit 2)
- BTG1 (BTG anti-proliferation factor 1)

Decreased expression (100):
FN1, SERPINE1, GAPDH, NALF1, TMSB10, COL6A3, FTL, CD44, HMGA2, MT2A, COL6A1, RPL35A, FTH1, TIMP1, TIMP2, PDE3A, EGR1, ACTG1, SPARC, POTEF, RPLP1, HLA-B, LOC112694756, MYO10, HSP90AA1,
NAV1, CCND1, COL1A1, PRKG1, MAP4K4, ATP1B3, B2M, LPP, PFN1, FBN1, MAP1B, SLIT2, PHLDA1, EMP1, PLPP3, EEF2, RPL13A, PAPPA, FUS, CYB5R3, ASPH, POLR2A, VCL, FLNA, ITGA11,
OXR1, PKM, ATP5F1B, COTL1, RPS19, GLIS3, NRP1, HMGA1, CTSB, IGF2, FOSB, MAP1LC3B, MAGI2, RFX8, RPLP0, BSG, SPRED2, TAPBP, CST3, ADAMTS12, ADAMTS6, CBX3, BRD2, ITGA3, RCC1,
GRIK5, EPAS1, ACTN4, ATP6V0C, RPS16, SH3BGRL3, PCF11, TUBB4B, S100A6, CLIC4, CLMP, PDGFRB, JAG1, DGKI, RPL8, CCT6A, FGF5, HLA-C, MTCH1, SPRY4, EGFR, PDLIM5, PNRC1, PPDPF, KIAA1549L
